LJP009 MCF7 24H-GDC-0879-0.37
Homo sapiens, Enrichr library LINCS L1000 Chem Pert

Set type: genes differentially expressed after treatment with a drug or compound
Resource: https://clue.io/

Up-regulated or higher (34):
- BHLHE40 (basic helix-loop-helix family member e40)
- BIRC3 (baculoviral IAP repeat containing 3)
- CAV1 (caveolin 1)
- CCN2 (cellular communication network factor 2)
- COL11A1 (collagen type XI alpha 1 chain)
- COL6A1 (collagen type VI alpha 1 chain)
- COL6A2 (collagen type VI alpha 2 chain)
- COL6A3 (collagen type VI alpha 3 chain)
- FOSL1 (FOS like 1, AP-1 transcription factor subunit)
- FTH1 (ferritin heavy chain 1)
- KLF9 (KLF transcription factor 9)
- LHX2 (LIM homeobox 2)
- LUM (lumican)
- MEF2C (myocyte enhancer factor 2C)
- MME (membrane metalloendopeptidase)
- MT1G (metallothionein 1G)
- MT1H (metallothionein 1H)
- MT1HL1 (metallothionein 1H like 1)
- MT1M (metallothionein 1M)
- MT1X (metallothionein 1X)
- MT2A (metallothionein 2A)
- MYBPC1 (myosin binding protein C1)
- NAMPT (nicotinamide phosphoribosyltransferase)
- NEBL (nebulette)
- PLIN2 (perilipin 2)
- PLPP1 (phospholipid phosphatase 1)
- RELB (RELB proto-oncogene, NF-kB subunit)
- S100P (S100 calcium binding protein P)
- SERPINA1 (serpin family A member 1)
- SMAD3 (SMAD family member 3)
- SOX9 (SRY-box transcription factor 9)
- TFAP2A (transcription factor AP-2 alpha)
- VDAC1 (voltage dependent anion channel 1)
- ZEB1 (zinc finger E-box binding homeobox 1)

Down-regulated or lower (27):
BTBD3, C1QB, C3, C7, CA12, CALML3, DEFB1, DPT, GAS6, GNAQ, GREM1, GRWD1, HEBP1, IFI27, KCTD12, KIT, LGALS3BP, MFAP4, NUPR1, PRDX2, PTPN13, S100A9, SELENBP1, SELENOP, SLC19A2,
SMAD7, SUPV3L1
